Organism: Homo sapiens
Source: Enrichr library LINCS L1000 Chem Pert
Set type: genes differentially expressed after treatment with a drug or compound
Resource: https://clue.io/

Up-regulated or higher (26):
ABI2 ALOX5AP AMDHD2 ANXA2P1 ATP5PF CAV2 CBLL1 CTSL DBI DBP DDR1 DSG2 DTNA ETF1 FBXO24 GCLC GJD2 H3C3 HAVCR1 IFT81 IGHM NOTCH1 PPM1B PWP1 REEP4
XK

Down-regulated or lower (18):
- AKT1 (AKT serine/threonine kinase 1)
- APC2 (APC regulator of Wnt signaling pathway 2)
- APOC4 (apolipoprotein C4)
- ARFRP1 (ARF related protein 1)
- ASGR2 (asialoglycoprotein receptor 2)
- ATF1 (activating transcription factor 1)
- BAHD1 (bromo adjacent homology domain containing 1)
- BRCA2 (BRCA2 DNA repair associated)
- C6orf62 (chromosome 6 open reading frame 62)
- CDKN2D (cyclin dependent kinase inhibitor 2D)
- CIB2 (calcium and integrin binding family member 2)
- CLDN7 (claudin 7)
- DNTTIP2 (deoxynucleotidyltransferase terminal interacting protein 2)
- GRN (granulin precursor)
- HNRNPH3 (heterogeneous nuclear ribonucleoprotein H3)
- KIF18B (kinesin family member 18B)
- PVRIG (PVR related immunoglobulin domain containing)
- STAT5B (signal transducer and activator of transcription 5B)

Set: CPC004 PC3 24H-paroxetine hydrochloride-10.0
